Organism: Homo sapiens
Source: CM4AI KOLF21J CRISPRi Gene Perturbation Atlas, Harmonizome

Up-regulated genes (279):
ACAD10, ACAP2, ACOX2, ACSM5, ACTR5, AHI1, AIF1, AKAP8, AKR1D1, ALG10B, ALPG, AMH, AMIGO3, ANGPTL7, ANKRD33, ANXA10, ANXA2R, AREG, ARHGAP45, ARL14EPL, ARR3, ASAH2, ASTL, ATP13A5, ATP5PD,
AXL, B3GNT9, BAD, BFSP2, BHLHE40, BIRC3, BMP3, BPHL, C2orf78, C3orf22, C4orf54, CACNG1, CAPN15, CATIP, CCR6, CD19, CD70, CDCP2, CDH10, CDH17, CHRNA2, CIMIP2C, CIMIP7, CLDN2, CLEC2A,
CLNK, CNTFR, COBLL1, CPA5, CPEB4, CRLS1, CRYAA, CRYL1, CSTA, CTSS, CXCL16, CXCR6, CYBB, CYFIP2, CYP2R1, DAO, DDX4, DGAT2L6, DIRAS2, DLX1, DMRTB1, DRGX, EEF2, EEF2K, EFCC1,
ELFN2, EN1, ENTPD3, EPO, ERICH3, ERVW-1, ESYT1, EVA1B, EVI2A, EXOSC10, FAM185A, FAM219B, FAM228A, FAM90A12, FBXO47, FCER2, FFAR4, FGF10, FGL1, FMO2, FXYD3, FXYD7, GABRA2, GALP, GASK1B,
GFI1, GJB1, GJB6, GK3, GOLGA6B, GORAB, GPD2, GPR21, GPR22, GPR26, GPR52, GPR75, GRAPL, GSC, HAMP, HDAC1, HEATR4, HIC1, HIVEP2, HSD11B2, HTD2, HTR1B, HYLS1, ICAM4, IGSF21,
IL17C, IL17F, IL2RB, IMPG1, INCA1, INSRR, ITPKB, KCNRG, KCNU1, KDR, KIF4B, KIRREL1, KLC1, KLHDC7A, KMT5C, LECT2, LHFPL7, LIPK, LRRC73, LRRIQ4, LY6H, LYPD5, MAGEA11, MANSC4, MDP1,
METRNL, METTL21A, MFAP5, MGAM2, MPHOSPH8, MPL, MSX2, MT1E, MTHFS, MUC6, MYADML2, NBPF20, NDST4, NDUFV3, NFILZ, NNT, NTPCR, NXN, ODC1, ONECUT3, OPN5, OR10AG1, OR10G3, OR14A16, OR14A2,
OR2B6, OR4D2, OR5A2, OTC, OVGP1, PAGE4, PAPOLB, PCDHB14, PCDHB6, PDE6A, PENK, PEX7, PHACTR3, PIGS, PINK1, PITPNB, PLA2G1B, PNMA6F, POLE, POLR1A, PPP1R3G, PRDM13, PTH, PTPRH, QTGAL,
R3HDML, RAB36, RAP1B, RBM20, RBMS2, RFLNB, RGCC, RGS8, RHAG, RIC3, RNASE7, RNF113B, ROS1, RP1, SAMD15, SCEL, SCRT2, SDR9C7, SEL1L2, SEMA4G, SERTAD1, SKIL, SLC22A16, SLC35E2B, SLC38A11,
SLC38A8, SLC39A5, SLC46A3, SLC6A12, SMURF2, SOST, SPAG8, SPATA25, SPDYE11, SRGN, ST13, STING1, STOML1, STRIP2, SULT1C4, SUPT5H, TAT, TBATA, TBX22, TFPI, TH, TIGIT, TLCD3B, TLE6, TMEM176A,
TNFRSF11B, TNIP3, TPBGL, TPST2, TTC22, TTLL8, TUBA3D, UNC13C, URM1, USP6, VCF2, VN1R2, VPREB3, WBP2NL, WDFY4, WDR44, WFDC11, WNT10B, WSCD1, YWHAG, ZC3H11D, ZMYM2, ZMYM6, ZNF350, ZNF492,
ZNF521, ZNF575, ZNF648, ZNF787

Silenced gene: ZNF729
